Gene list: TMED10
Species: Homo sapiens
Database: Harmonizome dataset CM4AI KOLF21J CRISPRi Gene Perturbation Atlas
Description: transmembrane emp24-like trafficking protein 10 (yeast). This gene is a member of the EMP24/GP25L/p24 family and encodes a protein with a GOLD domain. This type I membrane protein is localized to the plasma membrane and golgi cisternae and is involved in vesicular protein trafficking. The protein is also a member of a heteromeric secretase complex and regulates the complex's gamma-secretase activity without affecting its epsilon-secretase activity. Mutations in this gene have been associated with early-onset familial Alzheimer's disease. This gene has a pseudogene on chromosome 8. [provided by RefSeq, Jul 2008] (NCBI Entrez Gene Database, 10972)
Set type: gene perturbation
Association: gene-gene perturbation associations by differential expression of gene A following perturbation of gene B
Measurement: gene expression by RNA-seq

Increased expression (234):
XPNPEP2, PTH2, DMRTC1B, OLIG1, CEP295NL, ADH1A, MFAP5, MYOM3, GIMAP4, CA1, TKTL1, PEAR1, SERPINE3, WDR87, SLC26A7, LMAN1, BSND, PLIN4, TNFRSF6B, AKR1C2, PON1, HES3, USP50, EDDM3A, ACTL7A,
DNAH2, OR5AS1, PRSS22, SOST, FXYD2, PITX2, TMEM52B, WNK4, NPC1L1, IL18R1, HAND1, ITIH2, SPNS2, OXCT2, KCNE1, ACVRL1, STOML1, RASSF6, MYO16, CCDC68, HMX3, CLEC2A, GJA3, EPCIP, MYH1,
VN1R1, SPRR2F, FOXN4, PLCZ1, APOBEC3H, LMNTD2, IFIT1B, TMEM190, AANAT, GPX6, ZNF728, WASL-DT, PRRT1B, LOC124903372, SRARP, H4C15, H4C14, MPIG6B, ELFN2, GBP4, RAB36, MYL10, LY6H, TSGA10IP, IRF5,
VIT, CCDC17, GGT6, TBX22, RAET1E, KLHL34, PLVAP, POLR2J2, IL31RA, CALCA, HTR3E, LTB, PRG4, GDF9, LRRC73, PGA5, SBSN, FAM186A, HAPLN2, CFHR4, DKK2, ANKRD63, LMOD3, CCL27, CYP26B1,
ZFP92, C20orf144, SAMD5, LRRC36, DES, CASS4, ZMYND15, TSPAN32, PRSS54, UTS2B, SPEF2, COX6A2, CLEC4G, AKR1B15, BPIFB1, INHA, AQP7, C11orf91, BTNL9, WFDC1, SERPINB11, UBQLNL, GOLGA6C, CST1, HPX,
CERS3, GABRB1, CNTF, RAD9B, ECM1, CIB4, LY6G6D, SLX1B, OR10G3, TMEM253, GPR149, AMDHD1, CCNA1, MEPE, SYT5, TEX29, ANGPTL3, IL17C, MZB1, CHRDL2, ZNF648, OR13G1, SLC28A1, TMIGD2, CRYBA1,
RGR, CROCC2, NUTM2A, PIP, LRRC3, CYP2C19, CHAT, LAMP5, GALNT15, B4GALNT1, RIBC1, FRMD1, ACSL4, C1GALT1C1, FAM185A, GOLGA3, STKLD1, EXT1, C22orf15, ZCCHC9, MOSPD1, MORF4L2, SCAMP2, CENPW, TRAM1,
RNF213, ANKRD18A, SLC9A7, CACUL1, ALG1, SHLD3, EBF4, RGL4, FERMT3, REM2, ZNF837, HSD17B8, LOC112694756, ZNF12, POMT2, XBP1, ARL6IP4, PSMD1, SUPT5H, CEP95, TNFRSF1A, EEF1G, PJA2, SIAH3, TES,
HMGCS1, TAF4B, PIM2, SNAI3, NBPF15, ZFAT, SLC7A6, ERCC1, SNAP91, TRIM11, RARS1, LHX1, SLC7A3, THRAP3, PCSK9, SERPINI1, TRIM25, USH2A, ATOX1, SLC5A3, MAPRE3, RUNX2, LPIN1, NFX1, RBM48,
DHTKD1, SEC31A, MYCBPAP, TEKT3, GNPDA2, ADAMTS5, SEMA6A, CLINT1, DAP

Decreased expression (123):
- ART3 (ADP-ribosyltransferase 3 (inactive))
- ACHE (acetylcholinesterase (Yt blood group))
- ELOVL2 (ELOVL fatty acid elongase 2)
- RHBG (Rh family B glycoprotein)
- PLEKHN1 (pleckstrin homology domain containing N1)
- HPD (4-hydroxyphenylpyruvate dioxygenase)
- OPN1SW (opsin 1, short wave sensitive)
- APP-DT (APP divergent transcript)
- CSRNP1 (cysteine and serine rich nuclear protein 1)
- SCN2A (sodium voltage-gated channel alpha subunit 2)
- UPB1 (beta-ureidopropionase 1)
- SGPP2 (sphingosine-1-phosphate phosphatase 2)
- SLA2 (Src like adaptor 2)
- TNFSF13 (TNF superfamily member 13)
- SLC23A1 (solute carrier family 23 member 1)
- DNAH6 (dynein axonemal heavy chain 6)
- NWD1 (NACHT and WD repeat domain containing 1)
- PNLDC1 (PARN like ribonuclease domain containing exonuclease 1)
- KPNA7 (karyopherin subunit alpha 7)
- NPB (neuropeptide B)
- SYTL3 (synaptotagmin like 3)
- TRAF3IP3 (TRAF3 interacting protein 3)
- PKHD1L1 (PKHD1 like 1)
- PROKR1 (prokineticin receptor 1)
- ZNF703 (zinc finger protein 703)
- TENT5D (terminal nucleotidyltransferase 5D)
- HLA-DMB (major histocompatibility complex, class II, DM beta)
- MINAR1 (membrane integral NOTCH2 associated receptor 1)
- FDXACB1 (ferredoxin-fold anticodon binding domain containing 1)
- GLRB (glycine receptor beta)
- MESP2 (mesoderm posterior bHLH transcription factor 2)
- LOXHD1 (lipoxygenase homology PLAT domains 1)
- SPATA45 (spermatogenesis associated 45)
- TUBA4B (tubulin alpha 4b)
- CKM (creatine kinase, M-type)
- SAMD15 (sterile alpha motif domain containing 15)
- CRHR1 (corticotropin releasing hormone receptor 1)
- LECT2 (leukocyte cell derived chemotaxin 2)
- TAS2R31 (taste 2 receptor member 31)
- DACT2 (dishevelled binding antagonist of beta catenin 2)
- ZNF584 (zinc finger protein 584)
- C7orf25 (chromosome 7 open reading frame 25)
- DEF6 (DEF6 guanine nucleotide exchange factor)
- ZNF557 (zinc finger protein 557)
- MAP4K1 (mitogen-activated protein kinase kinase kinase kinase 1)
- ADK (adenosine kinase)
- TAMALIN (trafficking regulator and scaffold protein tamalin)
- TMEM107 (transmembrane protein 107)
- ROR1 (ROR family WNT receptor 1)
- TMEM234 (transmembrane protein 234)
- LAMA3 (laminin subunit alpha 3)
- DDX23 (DEAD-box helicase 23)
- PRIM2 (DNA primase subunit 2)
- FGFR1 (fibroblast growth factor receptor 1)
- CRYL1 (crystallin lambda 1)
- CNDP2 (carnosine dipeptidase 2)
- CCNJL (cyclin J like)
- SPRY2 (sprouty RTK signaling antagonist 2)
- BLM (BLM RecQ like helicase)
- KMT5B (lysine methyltransferase 5B)
- TIGD2 (tigger transposable element derived 2)
- ZBTB7C (zinc finger and BTB domain containing 7C)
- MCOLN3 (mucolipin TRP cation channel 3)
- GCK (glucokinase)
- NAP1L3 (nucleosome assembly protein 1 like 3)
- UNC80 (unc-80 subunit of NALCN channel complex)
- RBBP9 (RB binding protein 9, serine hydrolase)
- LLGL2 (LLGL scribble cell polarity complex component 2)
- LMO4 (LIM domain only 4)
- COQ6 (coenzyme Q6, monooxygenase)
- PCSK6 (proprotein convertase subtilisin/kexin type 6)
- ATOSB (atos homolog B)
- FAM186B (family with sequence similarity 186 member B)
- USF1 (upstream transcription factor 1)
- CATSPERQ (catsper channel auxiliary subunit theta)
- TIGD6 (tigger transposable element derived 6)
- DPY19L2 (dpy-19 like 2)
- SNX33 (sorting nexin 33)
- CXXC1 (CXXC finger protein 1)
- LOC107985101 (uncharacterized LOC107985101)
- GPHRA (golgi pH regulator A)
- HMGB3 (high mobility group box 3)
- SLC20A1 (solute carrier family 20 member 1)
- CDH23 (cadherin related 23)
- RNF25 (ring finger protein 25)
- SMIM29 (small integral membrane protein 29)
- TIA1 (TIA1 cytotoxic granule associated RNA binding protein)
- FPGT (fucose-1-phosphate guanylyltransferase)
- SLC24A4 (solute carrier family 24 member 4)
- NAA80 (N-alpha-acetyltransferase 80, NatH catalytic subunit)
- TFAP2E (transcription factor AP-2 epsilon)
- TMEM25 (transmembrane protein 25)
- MTA3 (metastasis associated 1 family member 3)
- DNA2 (DNA replication helicase/nuclease 2)
- CFL2 (cofilin 2)
- EMP3 (epithelial membrane protein 3 (MAM blood group))
- PRSS12 (serine protease 12)
- CDK11A (cyclin dependent kinase 11A)
- RPL24 (ribosomal protein L24)
- ATP1A3 (ATPase Na+/K+ transporting subunit alpha 3)
- RSRP1 (arginine and serine rich protein 1)
- TTLL6 (tubulin tyrosine ligase like 6)
- PRKAB2 (protein kinase AMP-activated non-catalytic subunit beta 2)
- DAB1 (DAB adaptor protein 1)
- MICALL2 (MICAL like 2)
- NT5C3B (5'-nucleotidase, cytosolic IIIB)
- HSD17B6 (hydroxysteroid 17-beta dehydrogenase 6)
- TOB2 (transducer of ERBB2, 2)
- PGS1 (phosphatidylglycerophosphate synthase 1)
- ST8SIA1 (ST8 alpha-N-acetyl-neuraminide alpha-2,8-sialyltransferase 1)
- SUZ12 (SUZ12 polycomb repressive complex 2 subunit)
- CAMSAP3 (calmodulin regulated spectrin associated protein family member 3)
- TOR1AIP1 (torsin 1A interacting protein 1)
- SNX14 (sorting nexin 14)
- ADAMTSL3 (ADAMTS like 3)
- KNOP1 (lysine rich nucleolar protein 1)
- ASAP1 (ArfGAP with SH3 domain, ankyrin repeat and PH domain 1)
- TOMM40 (translocase of outer mitochondrial membrane 40)
- SCAF4 (SR-related CTD associated factor 4)
- DCHS2 (dachsous cadherin-related 2)
- KLRD1 (killer cell lectin like receptor D1)
- TECR (trans-2,3-enoyl-CoA reductase)
- ZNF485 (zinc finger protein 485)
